Tricresyl-Phosphate
Homo sapiens, Enrichr library LINCS L1000 Chem Pert Consensus Sigs

Set type: genes differentially expressed after treatment with a drug or compound
Resource: https://maayanlab.cloud/sigcom-lincs/#/Download

Up-regulated or higher (246):
DCUN1D4, MXRA5, MAMLD1, PYCR1, SH3YL1, EEF2, SCAF4, HDDC2, NTS, ALPL, KIF14, SMARCD2, FAXDC2, SPP1, SCGB1D2, XAF1, EIF4EBP1, IFITM1, C3, EIF5, SNX10, ATP8B4, IFITM2, NES, LPL,
TSKU, GAS1, IFI44, CHI3L1, ALDH7A1, ENPP2, KRT23, MAST4, PLEKHJ1, PIP, NOP53, CRTAP, SLC1A3, PAK1, SERPINB3, DRC9, POLR1D, TCFL5, PSAT1, LITAF, SULT1A1, CTNND1, SQSTM1, ADAMTS5, FGFR4,
ALG13, BCHE, ITGB4, TIAM1, DPYD, CRYAB, CSTA, TRIM29, PCNA, AQP3, GBP2, SELENBP1, EVA1B, PTGIS, HS2ST1, RNF167, DNPH1, IFIT3, SERPINB4, TNFSF10, IMPDH2, MED1, PURA, ISG15, IFI44L,
AMMECR1, LAMC1, KRT16, TFRC, TPM2, KRT81, JPT1, ZNF83, KRT6B, ACP5, LONP2, GOLGA8A, APOC1, C1RL, NQO2, MTA1, PI3, TNFAIP2, EIF2S3, DSG3, MMP11, ACTC1, RPL10, GYPC, NUPR1,
PLSCR3, GATM, SLC25A6, AK4, HSPA8, SSBP2, DKC1, KAZN, SERPINA3, PDLIM4, EML4, CTSH, ZNF266, ALOX5AP, RHCG, POLG2, LPP, IL6R, BST2, BLVRB, MME, PTK7, RCN1, AKR7A2, SLC6A8,
YBX3, KRT15, EHBP1, TNC, QTRT1, ZMYM2, KCNN4, ABCC5, IDO1, KRT7, TGFBR3, SEMA5A, RARRES1, C2CD5, TMEM230, ENPEP, HEATR1, IMPA2, CRABP2, FTH1, DROSHA, SERPING1, LY6E, SPRR1B, ADAM10,
ST6GALNAC2, FBXW2, KRT13, NUSAP1, ZC3HAV1, BCL11A, SERPINF1, SLC27A2, WT1, UQCRC2, S100A7, RSAD2, MX2, FANCL, KRT5, SHMT2, SPRR2B, PDZK1IP1, ISLR, MAN1C1, BBOX1, KRT17, TRAPPC3, CDK19, NID1,
ZNF91, OSMR, TNNI2, ECHDC2, PLAT, MKNK2, LAMA4, TNNT1, ZCCHC24, S100A2, POSTN, CTSK, CLNS1A, SEMA4C, S100A9, IFITM3, TBX2, LAP3, GRB10, TTC28, MYH3, C1S, SFRP1, ASS1, TUBB6,
SPRR1A, PTN, SIX2, EDNRB, PKD2, UBE3C, PCLAF, LYPD3, ZNF586, CD59, FOLR1, DENND1B, HERC5, SCGB2A2, KRT14, SRPX, ASNS, MPHOSPH9, LMO4, CHST2, SLC23A2, NIPSNAP1, RSL1D1, TBL1X, CDH3,
ALDH1A3, PLBD1, TYMS, BSG, PLAAT4, VEGFA, PHGDH, COLEC12, ALG8, DVL3, PIGF, FMO1, C1QA, SRP72, CDK14, CXCL13, MOCOS, MRC2, KRT6A, MMP7, FAH

Down-regulated or lower (243):
LCP1, TPSB2, CDKN1A, ARG1, CKB, MLLT11, PCDH9, TSPAN13, SCG5, RDH11, CRHBP, FN1, CSRP1, PEX11A, SMNDC1, EZR, SCAF8, TNIP1, AGR2, CALCA, SCUBE2, SPA17, GNG11, ME1, CEACAM6,
DNAJB1, NUDT4, F2RL1, DGKD, SORL1, MYRF, CD99, GREM1, SHTN1, PRKAR2B, AREG, REEP1, TFPI2, KIF5B, TBPL1, DYNC1LI1, SOCS2, SPINK4, THBS1, DEFA4, SNRK, EREG, CAB39, DPYSL2, ATG101,
MYB, SC5D, DHCR24, TFF1, MYBL1, APOB, BGN, TUFT1, NUP93, BMP2, ALB, ANO10, CPE, ATP6V1H, RGS5, HSPB8, IL1R2, SPATA2, PCP4, G3BP2, GPA33, HACD3, RCAN2, IFT57, SLC12A2,
ARHGAP29, GEM, DDX21, WFDC2, MBNL1, RPS4Y1, NRN1, PCLO, QPCT, RHOB, MARCKSL1, FOXA1, PTK2, TTC39A, SPARCL1, BPI, HOXB7, EDN1, FASN, LEFTY1, EEF1A2, S100A10, PROM1, OLFM4, ELOVL2,
MECOM, JUN, PTGER4, FKBP1B, IER3, RAB2A, FILIP1L, DNAJC6, NPY1R, APOH, APOA2, SST, FLNB, ST14, PKP2, CHMP2B, EPCAM, TCIM, G0S2, MAPK13, AHSG, ARL8B, SPAG1, CD200, SCAND1,
NPY, TSPAN7, DNMBP, ITGAM, NRIP1, ADAM23, AMOTL2, TPSAB1, PPP2CB, CEACAM8, CADM1, CDH17, KPNA3, ZNF217, UCHL1, EIF1AY, HSPA6, AQP9, TSPAN1, ENPP4, HSD17B11, TGFBI, CCN2, TIGAR, DLC1,
SPOCK1, CASP7, PCM1, HIGD1A, ANXA3, USP22, PLOD2, IL1R1, ARHGDIB, MALL, KDM5D, MSMB, CYBA, CRYZ, RNASE1, ELOC, BEX1, SLC26A3, ARPC4, CPB1, PTGS2, SOX17, HSPA1A, IRS1, TGFB1,
NOX1, TSPAN8, CLCA1, APLP2, CEMIP2, IDI1, KRT8, ASCL1, DKK3, CCNH, TDP2, FGG, ODC1, PDE9A, OXSR1, DNAJB4, APMAP, TPBG, KRT19, RIPK2, PUF60, TPD52, EVI2A, CUX2, PTPRN2,
CASP10, FUCA1, SFTPA2, CAP2, DKK1, GGH, KIF5C, NRBF2, COL2A1, NEDD9, CCL20, FAM171A1, CAV1, TLR4, SERPINA1, ADO, CEACAM7, SERPINE1, GNAI2, PPP3CA, ACAA1, MTUS1, TSPYL5, ALDH1A1, CIAPIN1,
CCN1, EAPP, SRGN, SCD5, SMARCA1, COMP, PAPSS2, MYOF, LGALS4, BAG3, ACTR1A, GRK5, PDE2A, ATF3, DDAH1, ATP8A1, ACAT2, PTCH1
